# CPC014 SKB 24H-BRD-K91701654-10.0

Organism: Homo sapiens
Source: Enrichr library LINCS L1000 Chem Pert
Set type: genes differentially expressed after treatment with a drug or compound
Resource: https://clue.io/

Up-regulated or higher (17):
- CFLAR (CASP8 and FADD like apoptosis regulator)
- AKAP13 (A-kinase anchoring protein 13)
- P2RY14 (purinergic receptor P2Y14)
- P2RY2 (purinergic receptor P2Y2)
- DNAJC6 (DnaJ heat shock protein family (Hsp40) member C6)
- AICDA (activation induced cytidine deaminase)
- AMDHD2 (amidohydrolase domain containing 2)
- C6orf62 (chromosome 6 open reading frame 62)
- ETF1 (eukaryotic translation termination factor 1)
- NTRK2 (neurotrophic receptor tyrosine kinase 2)
- ASCL1 (achaete-scute family bHLH transcription factor 1)
- ACAT2 (acetyl-CoA acetyltransferase 2)
- RBCK1 (RANBP2-type and C3HC4-type zinc finger containing 1)
- CENPN (centromere protein N)
- KLF3-AS1 (KLF3 antisense RNA 1)
- CCHCR1 (coiled-coil alpha-helical rod protein 1)
- IQCK (IQ motif containing K)

Down-regulated or lower (31):
LINC01565, NQO2, AK2, ATP6V0A1, RPL18, ZNF821, PDK3, ZNF862, BHLHE40, AMACR, BAD, WASHC3, CCR9, AURKA, RIMS2, BDH2, APOE, PLXNA1, MTCL1, SGCB, CCKBR, HDAC6, ATP2B2, KRT5, SSTR3,
ALPK3, CA4, HLA-DMA, LOC644450, MAIP1, BCL6
